CPC007 HT29 24H-BRD-K85275009-10.0
Homo sapiens, Enrichr library LINCS L1000 Chem Pert

Set type: genes differentially expressed after treatment with a drug or compound
Resource: https://clue.io/

Up-regulated or higher (77):
HNRNPDL, SYNRG, MLEC, PRKG1, HTR5A, CYP1A2, CAPN9, IFT122, WNT7A, EPS8, MYO1F, EML3, FSD1, NPEPL1, BMAL1, AAGAB, GTPBP8, ANXA7, INO80B, KRT4, ASCC3, CNPY3, PTPRF, CFAP68, IFI44L,
FERMT2, RNMT, ZNF329, ITIH3, PWP1, KCNMA1, H2BC8, HAVCR1, NPBWR2, ABCC5, NASP, IGHMBP2, ITCH, TM4SF1, WSB2, INVS, COMMD8, ELAVL1, KDM4A, KCNA3, PDE4DIP, IL6ST, HMGA2, CALM1, TBC1D1,
TCP11L1, PDK3, GCAT, PATJ, LDB3, ASPN, REEP4, PRPF18, TALDO1, HESX1, KBTBD11, TJAP1, RNF34, DNMT1, GRK6, CREB1, DEFB1, ARHGAP11A, GAPDH, PHKA1, PARM1, ATP6V0A1, DTNA, PMP22, IL17RC,
KLF9, CROCCP3

Down-regulated or lower (37):
ABAT, ABCC3, ABCF3, AGL, AKR1C1, APOA1, APOC4, ARHGAP35, ASGR2, ATP6V0A2, ATP6V0E1, BIRC3, CARHSP1, CBLB, CIB2, CLCNKB, CLTA, CYB5B, DHRS2, DRD1, DSC3, DSCR4, EPB41L1, ESS2, GARRE1,
GPX1, GRWD1, H2BC4, HADH, IGFBP1, MBNL1, MMP1, NOP14-AS1, NTRK2, PYCR1, QTGAL, SLC1A4
